GSE111247 0 V 13 TEMOZOLOMIDE HUMAN
Homo sapiens, Enrichr library RummaGEO DrugPerturbations 2025

Study: GSE111247
Set type: genes differentially expressed after treatment with a drug or compound
Resource: https://rummageo.com/

Up-regulated or higher (1189):
TRIB3, ZC3H12C, CASP8, ZCCHC9, SCPEP1, ITM2B, DTX3, TIFA, WLS, RAB9A, SYNM, PAPPA2, CCKAR, GOLGA8B, SEC16B, NR2C1, RBL1, BTG1, SPMAP1, C3orf52, N4BP1, DNAJC16, ZNF419, ITGA2, TSLP,
FBXO38, CREB5, CD163L1, SLC35F6, CARD6, TTC28, CMTR1, EML6, LRIG1, IRF2, USP28, C9orf72, GLB1L2, ODAD4, DSPP, AFF1, PARP9, MOCS3, NFKB2, CCDC194, CIRSR, SLC20A1, TMEM62, CDK20, ADARB2,
CCDC117, BSCL2, IL32, ISY1-RAB43, BATF2, IFI44L, ABHD17C, LGALS3BP, SLC9C2, VAMP4, BCL2L13, RAB29, HACE1, CCSER2, XBP1, TNIP1, SYT14, AP4E1, DNAH7, MFSD1, AK5, CHMP5, JAGN1, PLEKHF2, NECAP1,
BMF, XIRP1, LGALS8, SLC25A28, C16orf54, MANBA, CD68, ZNF443, DRAXIN, EIF2AK2, IFIT1, SMPDL3A, PWWP2A, BUB1B-PAK6, NPIPA2, NPHP1, M6PR, ST7L, OAS2, TYW2, FSTL5, C1QTNF9B, ALS2, SELL, ADIPOR1,
MCOLN3, PCSK9, C6orf62, TBX15, EPB41, NAPB, ABRAXAS2, TCN2, ZNF783, PRNP, ZNF697, HPS4, TSPAN1, SLC2A10, DUSP6, PARP12, SIRAL2, NAV3, SWT1, ANKFY1, EVI2B, ELMOD3, ODF2L, AGXT, TMEM106A,
GRIK4, SPIRE1, DCP1B, ZNF557, L3MBTL4, ORC4, GCC2, SEPHS2, SH3D19, ANKRA2, HDAC9, MYDGF, SLC60A1, ZNF567, MAD2L1BP, TRPM7, SEMA6D, EEA1, CR1L, ALG2, CLDN12, TM4SF19, APOBEC3G, EIF2AK3, DYRK3,
APLF, XAF1, IFITM1, SELENOI, TNFRSF14, TNFRSF1B, ADAMTS20, TLR6, OAS1, LGMN, ZNF396, GMPR, PARS2, NBPF11, CRBN, PINLYP, ZNF197, SLU7, ZNF701, YIPF1, SFRP1, CFAP73, EBI3, TTC39B, TLR1,
BIRC3, NMI, PTGES, CPM, RHOQ, TACC2, TBCC, GZMB, IFITM3, OPTN, HLA-C, P2RX4, IFI16, SPRYD4, CDIP1, TSTD2, ZNF549, NBAS, MX2, CMA1, PATL1, NT5E, CD164, SETX, ATG14,
ARMC9, ZNF410, GCA, CRYBG1, KRCC1, ERCC5, THAP10, OSCAR, ARMCX1, CCDC7, THTPA, SLC1A3, ZNF227, ITGA6, TTC21A, CHIC1, ZNF790, PDPR, UBE2L6, NUPR1, TLDC2, ZNF532, ABHD18, ORMDL3, PLD6,
LTAP1, LIPT1, UNC50, SLC14A1, TOX4, ZNF28, PRR16, CXCL10, SAR1A, AP1AR, SORBS2, ARFGEF2, CLHC1, PHF11, KLHL38, TM9SF2, SYCE3, MCF2L, PSMB9, EGFL7, KRTAP1-5, WDFY2, FREM1, TNFAIP8, RHEBL1,
CHD8, TVP23C-CDRT4, XRN1, DUSP3, POLL, GPATCH3, APOL6, TAPBP, R3HCC1L, GMPPA, GNPDA1, ORAI3, ZNF615, CD58, ATP6V0D2, RFFL, GALK2, STX18, CDRT4, CALCOCO1, CTSL, CDK3, IFI27, DENND2D, SCYL3,
CPT1B, LARP7, CTNS, UBA7, CALY, SLC36A1, SLC49A4, COG3, HSPA5, MLKL, KIF13B, MOK, VTCN1, PARP10, TTC23, XDH, CEBPZ, ZNF572, MAP2K6, SAV1, RNF111, TMEM50A, TMEM221, BHLHA15, PDZD2,
CLDN14, FRRS1, ELFN1, FLRT3, PELO, ETV4, ZNF563, TNFAIP3, SAMD9, PLIN2, NUDT9, PMP22, VCAM1, BCL2L2, ZNF566, USP36, HEMK1, INPP5B, SMG7, WDR45, PPP1R3E, ARHGAP29, TRIM38, ZSCAN26, MICB,
BTC, HLA-E, CYP51A1, RAPGEF3, AKAP10, ZNF416, ACVR1, SMG8, GPR37, ZNF267, TFEC, CARD16, SLC35G2, B2M, SETDB2, CCDC28A, BIRC2, DCP1A, TRIM26, ODR4, HTR7, ALKBH8, PTPDC1, ZNF805, SUSD6,
CLIP4, ZSCAN20, CFAP44, FASN, BDP1, SEMA3D, ZNFX1, CHRNA1, CXCL11, LYSET, FBXO6, CEPT1, HM13, HERC6, COL15A1, HMGA2, ITGA10, ZNF597, GID4, C6orf89, ACD, TVP23B, ZNF613, RPGR, RANBP10,
GPHRB, C21orf91, ZNF212, IFNGR2, TRIM25, ACSL5, PRB2, WIPI1, PHLDA1, SEPSECS, ZNF211, CCDC125, COG1, ZNF490, GK, FAM13A, RTP4, ZNF283, MORN4, FGF13, SHFL, DBT, PAX8, OSBPL10, P2RX1,
SYNRG, TDRD7, GBP5, APOC1, ROS1, GABRE, PTPRR, PGGT1B, SHC4, PARP14, TMEM229B, RASGRP3, ARMC2, IL6, PABIR1, GON4L, CLBA1, OLFM3, CWF19L2, FBXO10, IRF7, PIGV, PRRX1, GRINA, SLC18B1,
CNIH3, PPP1R3D, TBC1D15, PPWD1, SMYD4, HEXB, ZNF134, PEX11A, PTPRH, TMEM186, ARMCX3, TRMT10B, NSUN4, ZNF510, SEPTIN14, TNFSF10, RIPK1, PARP6, SERPINI1, JAK2, CXCL3, CBLL1, TRIM5, CLEC1B, SNPH,
ZNF471, SLC41A2, RPS6KC1, IFIT1B, ARL8B, ADO, TMEM35B, ATL1, BEX4, KCNJ2, IRAK2, WASHC4, NATD1, ZNF438, EAF1, LRP12, VPS13C, TNF, PARP8, TMEM190, TFPI2, TLR5, RDH11, ERN1, SPIN3,
CASP7, IL1A, ZNF493, BTN3A3, BCAR3, PDIA4, ATG13, HYOU1, MX1, TRIM22, VEGFC, DHX40, RUNX2, GPR107, MED6, LAMP3, BST2, LYST, ATP6V0A4, SLC39A8, ZNF317, BEST1, ZNF10, PLEKHO2, ZNF461,
PLA2G4A, GUCY1A2, STEAP2, CMPK2, PCMTD2, NPIPB15, EGFL6, NFE2L3, CLCN6, HAUS6, IFNL3, AKR1B10, FBXW10, TRANK1, E2F6, SLC2A3, USP18, DDO, CEMIP, ZNF225, ZNF350, DHX32, ETV1, GRIA1, ZNF175,
PSG5, MIS12, SAMD9L, KLHDC7B, LACC1, SOST, HSD17B11, TNFSF8, HMG20A, STS, MAP4K3, YIPF4, PPFIBP1, TIMM10B, IFI30, DNAJB9, PPCS, SLC38A7, CNOT4, CCDC71L, NUCB2, CCDC9B, HPS3, METTL4, SIPA1L1,
P2RY1, ENTHD1, SPOP, HSDL1, GDAP2, FGR, SUPV3L1, PLCL1, IL12RB1, NBPF15, HTRA4, HEXA, MINAR1, RCAN2, LPXN, TBCEL, PLA2G4C, ARSK, COBLL1, NFXL1, PRKD2, FICD, RFX5, ZCCHC2, ETV7,
ARHGAP24, IQUB, HOXB9, ISG15, SEC14L3, BTN3A2, CEP126, HPGD, CAB39L, LTB4R, MILR1, C3orf38, FAHD2A, TRIM39, ZMAT4, EPG5, NHLRC3, TRIM21, IL17D, LAP3, YEATS2, LHX6, RNFT1, CTBS, PLEKHH2,
SLFN5, S1PR2, IL12A, CCDC174, PDCD1LG2, STARD4, IGSF11, NUB1, HOXB3, FEM1C, PIGBOS1, ZKSCAN5, ZNF274, SETD4, ARHGAP6, ELOVL4, ZNF473, GPR176, BEX5, C1R, ITM2C, HERC5, ARHGAP25, CLINT1, GPNMB,
CIMIP6, TMEM154, TGM2, MEGF6, GLRX, KIF27, E2F7, MSMO1, GZMA, INO80C, PATL2, PDP2, HSPBAP1, GJA10, CFAP418, MED12L, ELOF1, PLEKHF1, ZNF223, SDC4, TRIM69, LGALS9, HELZ2, KRTAP4-12, RAB3GAP1,
PIGG, FNIP2, C3AR1, FAM117A, STAT5A, ADAR, SLC7A7, TUBG2, MAL2, DDX11, PIK3C3, GTF2F2, TBL2, RALA, SLTM, RETREG3, IFNL2, HFE, THEMIS2, PSME2, VPS26C, SAMHD1, EFNA5, FLII, PRMT9,
PML, ZNF462, ELF3, SC5D, ZNF140, NUP42, CCDC66, SLFN12, TRIM14, FZD4, LRP6, STEAP1, GTPBP2, PIGP, SPATS2L, USF1, ISG20, ST3GAL1, ZCCHC17, VPS39, CEMP1, ZXDA, XK, ADPRM, ADGRG1,
ZBTB32, SMIM10L1, GNS, SQOR, ALKBH1, OCIAD1, ACSS3, PLPP5, GPBP1, SVIL, PIGA, ZNF674, TRPV1, ZNF774, CD83, ADM2, OCLN, NRCAM, UBXN10, NBPF10, YIPF5, GBP4, CD2AP, PLEKHG1, CASP1,
TAPBPL, ACVR2A, BLZF1, TAF1A, IGDCC4, BTN2A2, YAF2, NRBF2, IFNGR1, NUAK2, PHACTR4, TTC34, CASP5, FYCO1, TSPAN5, RAB22A, GRIPAP1, RIGI, FRMD5, SLCO4C1, SNX11, PLAAT4, TMEM167B, LARP6, ZNF133,
LRRC1, IFI35, APOL2, ZNF589, ALG5, RBM48, SLC30A7, DUSP5, IRGQ, DTX3L, SCARB2, WASHC2A, BLTP3A, TOM1, KIAA1217, CSF2, ZBTB25, MFSD8, GP1BB, SPAG1, ZNF691, PDIA5, DHRS9, VPS11, KCNMB3,
STXBP3, ZNF37A, CCR1, DLEC1, ZNF791, IFNB1, TUBB4A, LMO2, FYB1, KDSR, ZFP37, IL24, CFH, DNAJB11, DNM3, LTN1, ERP44, ZFYVE26, SLC44A3, ZNF451, COMMD7, PCNX2, MOSPD2, INPP5F, TSPYL2,
WARS1, SARAF, PHEX, IGFBP1, DDX60L, SLC19A1, SEC11C, CHRM3, ETNK1, TMEM54, DNAJC25, NOX1, DDX10, TMIE, SERINC3, TGM5, IRF4, SCGB1D1, PIP4P2, ARHGEF2, NEK3, TRAFD1, MT2A, CERT1, PDIA2,
C1S, GLDN, RANBP3L, USP54, IFIT2, ZNF256, MAP3K7CL, MED28, MANSC1, MBD5, SLC26A6, CD274, ZNF773, PNKD, NAPSA, NBR1, CDKL3, GOLPH3L, NCK1, LIN52, GIMAP2, HOOK2, HRNR, EFHD1, SEC22B,
ZNF529, SLC15A4, PIP4K2C, PAIP2, TBC1D19, MAGEA10, SELENOS, ZNF281, RNF185, RSAD2, PHTF1, C1orf54, SLC15A3, GORAB, APOL3, CAPRIN2, SEC14L2, DDI2, CTSA, PSMB8, ZNF382, WASHC2C, PAPOLG, CABP1, C2orf42,
RTL9, ZNF766, TRIM6-TRIM34, ZSCAN32, CALCOCO2, CHGA, NIT1, DNAAF4, CFAP91, SH2B3, FABP3, BROX, ZNF189, BTN3A1, LRRC28, EPSTI1, ZFP69B, PARP11, TOPORS, BBS12, TRIM56, DNPEP, ZG16B, CPB1, UNC13A,
ZNF841, EFCAB13, HOXB5, TK2, RNF146, NKIRAS1, ZNF433, RGS17, TNFRSF11B, ZBTB8A, USP3, BRIP1, POFUT2, TPBG, ZNF619, SENP2, DDIT4L, CYP2R1, DHX34, RIPK2, ANKRD30B, SSC5D, SP100, SUPT20H, MARCHF8,
MTHFR, PCDH1, TEX10, ZNF232, CASP4, EEF1AKMT3, LCE5A, ZMYND8, ZNF222, BMP2, HLA-B, ZNF550, SGCZ, LYSMD1, GCC1, ZFYVE9, BANK1, TNFRSF9, PHACTR2, LPAR5, ACBD3, TXNIP, ZNF547, PDIA3, GTPBP1,
ELMO2, KRT34, NLRC5, RCAN1, TMEM260, ATXN7L1, ASXL3, SLC17A5, CFAP69, HLA-A, PTEN, DCAF1, METAP2, ZBTB21, MYD88, PLSCR1, ANKIB1, WDR48, SMUG1, ARHGAP30, SP140L, INHBE, LY6E, ZNF570, SPACA7,
PPM1K, TIPE3, ZNF488, PNPT1, MCFD2, TRAF1, AZIN2, CHD6, MGA, CHKB, GPR75-ASB3, GPR158, ARHGAP12, ZNF600, TMEM63A, IFIT5, CTSS, LRIF1, KIF6, BCL10, TNFRSF21, KLF4, SLC4A1AP, MMP13, KCNT2,
ZNF160, CLCNKA, TMEM39A, TMED5, DDIT3, OASL, SYTL3, ERCC6, ZCWPW2, TOR1B, IFNL1, NKAIN1, RDH10, SUPT7L, TMEM161B, NCF2, NPTX1, DHX58, ZNF365, RBCK1, RRAGC, RNF141, TM9SF1, ABHD6, SH3RF1,
CCL5, PIK3AP1, PFKFB4, CHST11, H1-0, KLHDC1, PPCDC, STX5, ZSCAN30, CYB5R1, SETDB1, MITD1, OAS3, PI4K2B, MSANTD4, KRTAP2-3, MS4A2, ZNF875, BTN2A1, MIA3, LIPG, ZFAND2A, ZC3HAV1, SULT1C4, DNAJB12,
GATAD1, TLR3, HS1BP3, OSBP, PI4K2A, TMEM67, IFI44, ZNF79, TMEM140, FCMR, PRR3, CHST15, GUCY1A1, SLC12A6, DNALI1, SCG2, MTRF1, GTF2B, IL4I1, ABHD4, SMCR8, C5orf15, SERPINB8, MOV10, CA6,
IRF1, IGF2R, FNDC3A, TMEM150A, LIPH, DRC9, ALPK1, AHR, PLA1A, ID4, LRIG2, IL2RG, IFIT3, XPC, MRPS30, CTSO, DDX60, STX17, TCEAL9, PRKAB2, DHRS7, PDCD4, TMEM60, SEZ6L2, ZNF571,
TMEM234, TRPS1, IFT70A, PCGF5, ANGPTL1, RND1, NLK, PLEKHM3, NEK9, AIM2, ATP10D, SDK2, SRGAP1, GLMP, IRF9, CFAP54, INSL4, BSDC1, CNOT10, FKBP11, GMPR2, MCPH1, AGPAT4, ATG16L1, RUFY4,
CCDC149, SYNPO2, FMNL1, SFTPA2, FBXO39, RNMT, IFIH1, RNF114, ATF3, UBE2Z, EVC, ZNF546, SORCS1, CTHRC1, ATP6V1E1, PGM3, STAT2, ZNF266, TNFSF18, TAF7, ZKSCAN7, MOB3C, ATP6V0A1, CDC14A, LZTS3,
TMEM179B, MCTP1, ZUP1, BRWD1, SLC38A9, XKRX, RNF13, CXCL16, DNAAF11, RECQL5, APOL1, LAMB3, ZSCAN12, ESCO1, CABP5, CFLAR, FNDC5, PLEKHA4, TNIK, LY96, EIF1AD, NCOA7, NIPSNAP3B, INHBA, STAM2,
CYB561, SECISBP2L, CXCL8, GBA1, IFI6, IFT70B, PFKFB2, RAB27B, GABRG1, SLC22A15, STAT1, C4A, RBM41, ICAM1

Down-regulated or lower (1171):
ABCB10 ABCB5 ABHD12B ABHD15 ABL1 ACADSB ACBD7 ACO1 ACOT7 ACTG1 ACTN4 ACTR3 ADAM9 ADCY8 ADD2 ADGRA3 ADISSP ADSS2 AFAP1 AFAP1L2 AGPS AHCY AHNAK AJUBA AK3
AKAP1 AKIP1 AKR1B10 AKR7A2 ALDH1B1 ALDH3A1 ALDH3A2 ALX4 ALYREF AMOT AMOTL1 AMOTL2 ANAPC15 ANKH ANKRD54 ANLN ANP32B ANP32E ANXA1 ANXA2 AOPEP AP1M1 APAF1 APPL1 ARB2A
ARF5 ARHGAP11A ARHGAP19 ARHGDIA ARHGEF10 ARHGEF26 ARID1A ARL3 ARL6IP1 ARL6IP5 ARL6IP6 ARMC6 ARPC4-TTLL3 ARPC5 ARPP19 ASPM ATAD2 ATL3 ATP13A2 ATP13A5 ATP5F1A ATP5F1B ATP5F1C ATP5F1E ATP5MC1
ATP5MC2 ATP5MC3 ATP5ME ATP5MF ATP5MG ATP5MJ ATP5PB ATP5PD ATP5PF ATP5PO ATP8B3 ATPSCKMT AURKA B3GLCT BAZ1B BCAM BCAS1 BCL7C BCS1L BFSP1 BICC1 BICD2 BIRC5 BLK BLVRA
BOLA3 BOP1 BPNT2 BRI3BP BTN3A3 BUB1 BUB1B BZW2 C1orf167 C1orf53 C1QBP C4orf46 C5 C8orf58 CACNA2D1 CALM1 CALM3 CAMK4 CAMSAP1 CAP1 CAPN2 CAPNS1 CAPZB CARHSP1 CARS2
CASTOR2 CBX3 CBX5 CCAR2 CCDC34 CCDC85C CCM2 CCNA2 CCNB1 CCNB2 CCNE1 CCNF CCNG1 CCNI CCT5 CD27 CD302 CD40 CDC20 CDC37 CDC42BPB CDC45 CDCA3 CDCA4 CDCA7
CDCA8 CDK16 CDKN2C CDKN2D CDKN3 CEBPA CELF1 CENPA CENPE CENPF CENPM CENPX CEP112 CEP135 CEP55 CEP85 CERK CERS2 CETN3 CFH CGNL1 CHCHD2 CHD4 CHLSN CHST1
CHST12 CHST3 CIRBP CIROP CISH CKAP2 CKAP5 CKS2 CLDN34 CLN6 CLPTM1L CMC2 CMPK1 CMTM4 CNIH4 CNN2 CNN3 CNTROB COG8 COL18A1 COLEC12 COMMD6 COPS6 COQ2 CORO1C
COX20 COX4I1 COX5A COX5B COX6A1 COX6B1 COX6C COX7A2 COX7B COX7C COX8A COXFA4 CPAP CPSF6 CPZ CRK CRLF1 CS CTBP2 CTCF CTDSPL CTIF CTNNAL1 CTNNB1 CUL1
CUL4A CXCL14 CYB5B CYP1B1 CYP39A1 DACT3 DAZAP1 DCAF13 DCLK1 DCN DCTN3 DCTPP1 DCXR DDB1 DDHD2 DDX39A DDX39B DDX46 DEK DEPDC1B DESI2 DGCR8 DHDDS DHFR DHODH
DHX15 DHX9 DIAPH1 DLGAP5 DNAJC5 DNM1L DOCK7 DPF1 DPY19L1 DPYSL3 DTYMK DUS1L DUT E2F1 E2F2 E2F8 ECT2 EDIL3 EDN1 EEF1A1 EEF1B2 EEF1D EEF1G EFCAB11 EFEMP1
EIF2D EIF3A EIF3B EIF3F EIF3K EIF3L EIF4A1 EIF4EBP2 EIF4G1 EIF4G2 EIF4H EIF5AL1 ELAVL1 ELOC ELOVL5 EMC8 EMP2 EMX2 ENAH ENO1 ENTPD1 ENY2 EOGT EPB41L2 EPHX1
EPS8 ERC2 ERCC2 ESPL1 EVL EXT2 EZH2 EZR FAABTP FAAP100 FAF1 FAH FAM111B FAM120A FAM168B FAM169A FAM171A1 FAM199X FAM20C FAM216A FANCE FAR1 FARP1 FASTKD1 FAT3
FAT4 FAU FBL FBN2 FBXO21 FECH FGFR1 FKBP1A FKBP4 FLNA FLNB FMO3 FNBP1L FOXK1 FRAS1 FRMD3 FSCN1 FUBP1 FUBP3 FUNDC2 FUS GAPDH GATD1 GCDH GCSH
GDI1 GET1 GFRA1 GIMD1 GLE1 GLIPR2 GLIS2 GLRB GLRX5 GLTP GLYAT GLYR1 GMDS GNB1 GNG5 GNPDA1 GOLIM4 GPC4 GPR161 GPR78 GPRIN2 GPSM2 GRB2 GRHPR GRID1
GRK2 GRK6 GSE1 GSK3B GSTP1 GTF3A GTSE1 GXYLT2 H1-4 H2AX H2AZ1 H2AZ2 H2BW2 H3-3B HACD2 HADH HAUS8 HDAC2 HDGF HDHD5 HECTD1 HEG1 HELLS HIF1A HIGD1A
HINT1 HIRIP3 HLA-DRB3 HMCES HMGB1 HMGB2 HMGB3 HMGN2 HMGN5 HMMR HNMT HNRNPA0 HNRNPA1 HNRNPA1L3 HNRNPA2B1 HNRNPA3 HNRNPAB HNRNPC HNRNPD HNRNPDL HNRNPH1 HNRNPH3 HNRNPK HNRNPL HNRNPLL
HNRNPM HNRNPR HNRNPUL1 HNRNPUL2 HOOK3 HP1BP3 HRAS HS6ST1 HSD17B10 HSP90AB1 HSPBP1 HTATSF1 HUNK HYPK IARS2 ICMT IDH2 IDH3A IFT122 IFT25 ILF2 ILF3 ILK IMPA2 IMPDH1
IMPDH2 INAVA INCENP INHBB INTS10 IPO4 IPO5 IRAK1 ITGAV ITIH5 ITPR2 ITSN1 JPT1 JSRP1 KATNA1 KAZN KCNK10 KCTD10 KCTD12 KCTD3 KDM1A KHDRBS1 KIF18B KIF1B KIF1C
KIF20A KIF22 KIF23 KIF26B KIF4A KIF7 KIFC1 KIT KLHL23 KNL1 KNSTRN KNTC1 KPNA2 KPNB1 KRT17 LAMTOR5 LANCL3 LARGE1 LARP1 LARP4B LAS1L LASP1 LBR LDHA LDLR
LEMD3 LEPROT LFNG LGALS1 LHFPL3 LHFPL6 LIMCH1 LIN28A LIX1L LMAN1L LMNA LMNB1 LMNB2 LNP1 LOC112694756 LOXL1 LPGAT1 LPL LPP LRRC36 LSM14A LSM14B LSM4 LSM7 LYPD6
MACROH2A1 MAP3K19 MAP3K20 MAPK9 MARCKS MARS2 MAZ MBNL1 MCC MCM3 MCM4 MCM5 MCM6 MCM7 MCM8 MCUB MDFIC MDH1 MED12 MEGF9 MELTF MEMO1 MGAT5 MIB1 MICOS10
MITF MKI67 MMD MOB1A MORF4L1 MRAS MRFAP1 MRO MRPL11 MRPL12 MRPL13 MRPL24 MRPL51 MSN MTA2 MTCH2 MTCL2 MTFP1 MTHFD1 MTMR12 MTPN MUS81 MXD3 MXRA7 MYCBP
MYH9 MYL12B MYL6 MYO19 MYO5A MZT1 NAA10 NAA38 NACC2 NAP1L1 NAP1L4 NBEAL1 NBPF1 NCAPD2 NCKAP1 NCOA5 NDC1 NDUFA1 NDUFA10 NDUFA11 NDUFA13 NDUFA2 NDUFA6 NDUFA7 NDUFB10
NDUFB2 NDUFB4 NDUFB6 NDUFB8 NDUFC1 NDUFS5 NDUFS6 NEIL2 NEK2 NEK6 NEURL1B NFIB NFYA NFYB NHP2 NIPSNAP2 NLN NME1 NME2 NMT2 NMU NNT NOC2L NONO NOP16
NPM1 NPM3 NPR2 NPRL3 NPTN NREP NRF1 NSD2 NTN3 NUCKS1 NUDCD2 NUDT16L1 NUDT21 NUDT3 NUF2 NUP188 NUP98 NUSAP1 NUTF2 NUTM1 NXPH2 ODF2 OGG1 OPN3 OR4K2
OR51L1 OSBPL5 OXCT1 PA2G4 PABPC1 PABPC4 PABPN1 PACSIN2 PAFAH1B2 PAICS PAM16 PAPSS1 PARP1 PAWR PAXIP1 PBK PBRM1 PCBP2 PCBP4 PCCB PCDH11X PCDHB13 PCGF3 PCNA PDCD6
PDE3A PDE7A PDGFC PDHA1 PDLIM1 PDLIM3 PDS5A PDSS1 PDZRN4 PEBP1 PET100 PFDN5 PFKP PFN1 PGAM4 PGAM5 PGK1 PGLYRP1 PGRMC1 PHB1 PHB2 PHF10 PHF19 PHF7 PHKB
PHPT1 PIF1 PIK3R2 PIMREG PITPNC1 PITRM1 PKM PKN2 PKNOX1 PKP2 PKP4 PLA2G10 PLCB3 PLEKHJ1 PLEKHS1 PLK1 PLP2 PM20D2 PMEPA1 PNN POC1A POLA1 POLD2 POLE POLH
POLR1G POLR2B POLR2I POLR2L POTEF PPDPF PPIA PPIAL4D PPIAL4E PPIAP59 PPM1G PPME1 PPP1CC PPP1R12A PPP1R14B PPP2CA PPP2R1A PPP2R5C PPP2R5D PPP4R1 PRADC1 PRC1 PRDX1 PRDX3 PRELID1
PRIM1 PRKACB PRKAR1A PRKAR2A PRKCA PRKDC PRMT1 PRMT2 PRNP PRPF8 PRR11 PRSS3 PSMA7 PSMD10 PSMD9 PSRC1 PTGES3 PTGFRN PTMA PTMS PTP4A2 PTPN14 PTTG1 PTTG1IP PUF60
PUS1 PXMP2 PYGL QSER1 RAB10 RAB27A RAB2A RAB34 RAB4A RAB5IF RAB6A RABEPK RACGAP1 RACK1 RAD21 RALY RAN RANBP1 RAP1A RAPGEF4 RASGRP2 RBBP7 RBM14-RBM4 RBM17 RBM24
RBM3 RBM8A RBMX RBX1 RCAN2 RCAN3 RCC1 RCOR1 REEP4 REPS1 RFLNB RFTN1 RHEB RHOA RHOBTB2 RIN2 RNASE1 RNASE3 RNASE4 RNF152 RNF4 RNPS1 ROMO1 RPL10A RPL11
RPL12 RPL13A RPL14 RPL15 RPL17-C18orf32 RPL18 RPL18A RPL19 RPL21 RPL22 RPL23 RPL23A RPL26 RPL27 RPL27A RPL28 RPL29 RPL3 RPL30 RPL31 RPL32 RPL34 RPL35 RPL35A RPL36
RPL36A RPL37 RPL37A RPL38 RPL39 RPL4 RPL41 RPL5 RPL6 RPL7 RPL7A RPL8 RPL9 RPLP0 RPLP2 RPS10 RPS11 RPS12 RPS13 RPS14 RPS15 RPS15A RPS16 RPS17 RPS18
RPS19 RPS2 RPS20 RPS21 RPS23 RPS24 RPS25 RPS26 RPS27 RPS27A RPS29 RPS3 RPS3A RPS4X RPS5 RPS6 RPS7 RPS8 RPS9 RPSA RPSA2 RRM2 RRS1 RSL24D1 RSU1
RUMY2 RUMY3 RUMY4 RUNX3 RUVBL1 RUVBL2 S100A10 SACK1D SAMM50 SAP30 SAPCD2 SCCPDH SCUBE1 SCUBE3 SDC2 SDHA SDHB SELENON SEMA3E SEPHS1 SEPTIN2 SEPTIN7 SEPTIN8 SERBP1 SERPINB6
SERTAD4 SET SETD3 SF3B1 SFPQ SGMS2 SGO2 SLBP SLC25A15 SLC25A24 SLC25A3 SLC25A31 SLC25A43 SLC25A5 SLC25A6 SLC26A2 SLC2A1 SLC2A4RG SLC39A10 SLC46A3 SLC4A8 SLC9A7 SLIRP SLX4 SMARCA4
SMARCB1 SMARCC1 SMC1A SMC3 SMDT1 SMIM29 SMPD4 SMTN SNRNP200 SNRPA SNRPB SNRPD2 SNRPD3 SNRPF SOAT1 SPAG5 SPANXA2 SPC25 SPECC1 SPIDR SPIN4 SPNS1 SPRING1 SPTAN1 SPTSSA
SRF SRI SRMS SRRT SRSF1 SRSF2 SRSF3 SSRP1 ST18 ST3GAL4 ST6GALNAC2 STARD7 STIP1 STK25 STK38 STMN1 STON2 STX2 STXBP6 SUB1 SUCLA2 SUCLG1 SULF2 SUN2 SVEP1
TACC1 TACC3 TADA3 TAF15 TAF4 TAGLN2 TALDO1 TBC1D26 TBC1D5 TBCB TBCD TCOF1 TCP1 TDRD9 TENM2 TFCP2L1 TFRC TGFB1I1 TGFB2 TGFBRAP1 THAP12 THOP1 THSD8 TIAM1 TIMM21
TIMM50 TIPE1 TKT TLL1 TLN1 TMA7 TMEM106C TMEM14A TMEM165 TMEM176A TMEM176B TMEM237 TMEM37 TMEM64 TMOD3 TMPO TMPRSS4 TMSB10 TMSB15B TMSB4X TMT1A TNN TNS2 TNS3 TOMM40
TOP2A TOP2B TPGS2 TPI1 TPM3 TPM4 TPX2 TRA2B TRAM2 TRAP1 TRIM24 TRIM28 TRIM36 TRIM7 TRIP13 TRMU TROAP TRPC3 TTC13 TTF2 TTL TUBA1A TUBA1B TUBA1C TUBB
TUBB2A TUBB4B TUBB6 TUBGCP4 TUFM TXK TXN2 TXNRD1 TXNRD2 TXNRD3 TYMS U2AF1 U2AF2 UBA1 UBA52 UBAC1 UBE2A UBE2C UBE2D2 UBE2G1 UBE2G2 UBE2I UBE2M UBE2S UBE3C
UBIAD1 UBL4A UBL5 UBP1 UBR7 UBXN2A UGT8 UHRF1 UNG UQCC3 UQCR10 UQCR11 UQCRB UQCRC1 UQCRC2 UQCRH UQCRHL UQCRQ URB1 URB2 USP1 USP22 USP48 USP5 USP7
VANGL1 VAPA VARS1 VAV2 VCAN VCF2 VCL VDAC1 VDAC2 VDAC3 VGLL3 VIM VKORC1L1 VPS4A VPS72 VSIR WDR1 WDR33 WDR5 WDR76 WDR82 WNT3 WWC2 XPO1 XRCC5
XRCC6 YBX1 YWHAE YWHAG YWHAH YWHAQ ZBED4 ZBTB18 ZDHHC2 ZDHHC20 ZIC4 ZMAT3 ZMIZ1 ZMYND11 ZNF207 ZNF362 ZNF367 ZNF407 ZNRF1 ZWINT ZYX
